Gene set: LJP005 MDAMB231 24H-NVP-AUY922-0.37
Species: Homo sapiens
Database: Enrichr library LINCS L1000 Chem Pert
Set type: genes differentially expressed after treatment with a drug or compound
Resource: https://clue.io/

Up-regulated or higher (48):
MAGED2, RGS2, FOLR1, FDFT1, SCGB1A1, FBLN1, OSBPL9, CCNG1, QPRT, HSPH1, UCP2, SQLE, KDELR3, HMGCS1, WFDC1, HSPB8, SERPINH1, COBLL1, DHCR24, HSPD1, NXN, SST, FTH1, HSPA8, TSPYL5,
DCN, DNAJB1, P4HA1, KRT17, RPL31, F11R, HSPA1A, AQP1, CPM, DNAJA1, TPBG, CRABP2, RCN1, ZNF91, MSMO1, DDIT4, EFHD1, CRABP1, LITAF, ITM2C, CYP51A1, SPINT1, MAGED1

Down-regulated or lower (59):
- ACTN1 (actinin alpha 1)
- ALDH1A3 (aldehyde dehydrogenase 1 family member A3)
- AREG (amphiregulin)
- CDC45 (cell division cycle 45)
- CENPU (centromere protein U)
- CKLF (chemokine like factor)
- CST7 (cystatin F)
- DDX10 (DEAD-box helicase 10)
- DNMBP (dynamin binding protein)
- DTL (denticleless E3 ubiquitin protein ligase adapter)
- DUSP4 (dual specificity phosphatase 4)
- DUSP6 (dual specificity phosphatase 6)
- EFHD2 (EF-hand domain family member D2)
- EGR2 (early growth response 2)
- ELK3 (ETS transcription factor ELK3)
- ELOVL6 (ELOVL fatty acid elongase 6)
- EMP1 (epithelial membrane protein 1)
- EPHA2 (EPH receptor A2)
- FABP5 (fatty acid binding protein 5)
- FOSL1 (FOS like 1, AP-1 transcription factor subunit)
- GPX1 (glutathione peroxidase 1)
- IER3 (immediate early response 3)
- IFI16 (interferon gamma inducible protein 16)
- JAG1 (jagged canonical Notch ligand 1)
- LTF (lactotransferrin)
- MAPKAPK3 (MAPK activated protein kinase 3)
- MARCKS (myristoylated alanine rich protein kinase C substrate)
- MCM2 (minichromosome maintenance complex component 2)
- MCM3 (minichromosome maintenance complex component 3)
- MCM5 (minichromosome maintenance complex component 5)
- MCM6 (minichromosome maintenance complex component 6)
- MCM7 (minichromosome maintenance complex component 7)
- MT2A (metallothionein 2A)
- MTHFD1 (methylenetetrahydrofolate dehydrogenase, cyclohydrolase and formyltetrahydrofolate synthetase 1)
- MYO10 (myosin X)
- NAMPT (nicotinamide phosphoribosyltransferase)
- NRP1 (neuropilin 1)
- PCNA (proliferating cell nuclear antigen)
- PHLDA1 (pleckstrin homology like domain family A member 1)
- PHLDA2 (pleckstrin homology like domain family A member 2)
- PLAUR (plasminogen activator, urokinase receptor)
- POLE2 (DNA polymerase epsilon 2, accessory subunit)
- PRIM1 (DNA primase subunit 1)
- PTPRE (protein tyrosine phosphatase receptor type E)
- PUS7 (pseudouridine synthase 7)
- RASA1 (RAS p21 protein activator 1)
- REXO2 (RNA exonuclease 2)
- S100A9 (S100 calcium binding protein A9)
- SCML1 (Scm polycomb group protein like 1)
- SERPINB1 (serpin family B member 1)
- SERPINE1 (serpin family E member 1)
- SERPINE2 (serpin family E member 2)
- SLC16A3 (solute carrier family 16 member 3)
- SRPX (sushi repeat containing protein X-linked)
- TFF3 (trefoil factor 3)
- TM4SF1 (transmembrane 4 L six family member 1)
- TNFRSF12A (TNF receptor superfamily member 12A)
- UPP1 (uridine phosphorylase 1)
- ZFP36L1 (ZFP36 like 1 zinc finger CCCH-type)
